Organism: Homo sapiens
Source: Harmonizome dataset LINCS L1000 CMAP Chemical Perturbation Consensus Signatures
Set type: small molecule perturbation
Association: gene-small molecule associations by differential expression of gene following small molecule perturbation
Measurement: gene expression by L1000 assay

Increased expression (243):
PEPD, PPP4C, GRTP1, G0S2, SPTB, CCDC85B, RAB31, PYCR3, PHKG1, SLC27A5, FGF14, BMERB1, PCDHGA10, ANKRD2, MPG, OPRL1, TIPRL, TWF2, BET1L, PDE9A, ADAM9, DEXI, PPP1CB, KRT33A, APOA4,
JMJD4, SNTG2, GPD1, RASGRP2, TMEM106B, PAX7, POU3F2, MTTP, PLEKHO1, NRN1, ABHD17A, RRP7A, SNN, AHDC1, PAX3, NIP7, TRPM8, SLC25A11, MRPL2, SCN2A, IL17RC, EIF4A1, TSSC4, PXDC1, FBXL8,
PPP1R37, PCDHGC3, SNCB, MRPL12, CR2, HYAL2, ONECUT2, SPEG, PCDHGA3, TIMM17A, CAMK1, MRPL20, GPR37L1, GNA11, CEND1, SOSTDC1, SH3TC1, ASIC4, SIM2, WASL, SDHAF1, ABCB8, CAV2, CIAO2B, KANK3,
EEF1AKMT2, HS6ST1, MRTO4, CSNK1G2, METTL22, ERH, CD52, SIPA1, GZMM, TLE5, MXRA7, PSMD13, SREK1IP1, DDX51, CDK5, TFAP2B, H1-3, EMC9, VPS37B, FPGS, KAZN, VAX2, DNAH17, WSB1, ATXN7L1,
PCDHGA1, SASH3, CD300A, TM4SF20, TRMU, MAPRE3, EYA4, TMEM223, NABP2, KLHDC3, SDC2, SPI1, SPHK1, RHBG, ABO, NSL1, EPN2, SGTA, GAS2L1, GSTZ1, ACTG2, H1-1, DGKQ, PPARA, ADORA1,
LSM12, SHANK1, PPP2R5B, DFFA, RAB40C, SNRPN, CFAP410, PPFIA4, METRN, SLC25A10, XPNPEP3, TEX13B, ZP2, TXN2, PSPN, TRAF4, TFAM, FOXB1, CLDN18, SPIDR, NEUROG1, NUBP2, IRX4, H2AC18, ALPI,
FKBP14, CCNC, CORO2A, TLX3, LST1, RHBDD3, KCNE1, ZNF576, TAGLN, TRABD, CENPBD2P, BMP10, PAM16, ZNF669, PGPEP1, ALX3, TIMM50, RMDN1, ICOSLG, ETV3, MCAT, PAK1IP1, ASIP, SIKE1, ERI3,
CYC1, RGS19, SSTR5, ZIC1, NCR3, B4GALT7, ARHGAP4, CACNA1B, NECAB3, UEVLD, CDH18, RUSF1, STK11, CACNA1G, KRR1, VASP, LGALS1, SLC12A4, ELAC1, PRMT7, REG3A, C1orf54, AVPR1A, NKX3-2, KHK,
BCAS4, CUX2, PTPRCAP, CACNG2, ADRA2B, FOXI1, DGCR6L, FGF6, TLE2, HOXD12, MTF2, GUK1, RFC2, HNF4A, SLC1A7, MROH7, MACROD1, SEC14L2, ARL6IP4, AMD1, LRRC40, MYH13, ELOVL6, AP4M1, XAB2,
TRIM31, GRAP2, STUB1, SLC6A20, RBM8A, CD79B, BCAP29, GPR135, EMC6, POLR2H, GAS8-AS1, DDX47, TEAD1, CCZ1B, ZNF771, RBFOX1, MIS18A, CLDN5

Decreased expression (262):
ARHGAP1, MAN2B2, IQGAP1, TRIP12, KAT7, ZC3HAV1, RBM6, ZFYVE26, ZBTB40, MDC1, WNK1, POLA1, CNOT1, SF3A1, COL14A1, HNRNPU, HSPA1L, R3HDM1, ZNF227, SEC31A, PABPC4, ELMO1, NOL9, PITRM1, ZBTB39,
DROSHA, ECPAS, SMC1A, PZP, HIVEP1, PARP6, RNF10, RPL4, QRICH1, RBM5, PABPC1, SRPRA, CDC16, GIGYF2, CREBBP, LAMP1, FOXJ2, ZNF304, FOCAD, KLF8, IARS1, KDM6A, CARD8, MYOF, TAP1,
TPP1, HUWE1, UBA1, ATG13, SON, AACS, GPATCH8, DNAJC13, GLI3, SETD1B, ZEB2, MED13L, UPF2, LARP1, TAPBP, SYNE3, EGFL6, NCOA6, ADAR, TSC1, ZC3H11A, HERC1, IK, EP400, ADNP,
NSD2, CKAP5, TPR, PABPC3, PHC1, AFF1, KIFAP3, FCHSD2, MLEC, ZHX2, ASXL2, FBXO46, FHOD3, EIF4B, XPO7, EPRS1, UBAP2, PIEZO2, PDHA1, RPAP1, ARAP2, FASLG, STARD5, CDK2, GAB2,
VCP, CASC3, RUNX1T1, PRRC2C, KHDRBS1, MBTPS1, AARS1, USP9X, PDGFRB, SLC7A1, AHNAK, MYO1D, DTX4, PAIP2B, YLPM1, FAM193A, MAP2K5, FOXJ3, PLAGL2, VAV3, CNOT4, TADA2A, SATB2, ATF7IP2, IGHMBP2,
ZBTB3, HERC2, TMEM164, RNF38, YY1AP1, PROSER1, TXLNA, RREB1, ZNF638, P2RY14, KLHL3, UNC119B, PIK3CD, PRDX6, WASF2, SMARCA2, TNS3, USO1, GNRH1, SSRP1, CLTC, KIF13B, UBR4, EXOC2, TNS1,
IFIH1, CHD7, FAF2, PPT2, SAE1, FYCO1, PCBP1, ARID5B, KDM2A, GPR107, PDZD8, HSP90AB1, ADRA2A, NR3C2, CCN3, MAN1A1, VLDLR, PIM2, RALBP1, GOLGA3, ANKRD55, RBBP7, TRIM26, TBC1D2B, MS4A2,
CCDC7, CAMSAP1, ERCC5, FZD5, ATF7IP, APOL6, NKTR, KCNJ2, HNRNPUL1, SRPK1, PHIP, ZFP64, NPIPA1, TMEM109, MTM1, RFC1, CENPC, AQR, XBP1, SECISBP2, SMG8, ATXN1, SEC14L5, PTGER4, HSD17B4,
SEC16A, PLAG1, ADD1, ZNF552, PNRC1, ESYT1, CRTC3, TRANK1, SIAH2, MARS1, NOX1, YTHDC1, IRF4, DYNC1H1, MAML1, COBLL1, MTMR4, TARS1, RPL7, PKD1P1, PRPF8, HBS1L, CRKL, PHKB, SMARCC1,
BCL9, HLA-B, ARID3A, CILP, OFD1, NBR1, MBD1, CXCL10, GAN, IRF1, RNF34, FRYL, CPA3, POU2AF1, TULP4, WARS1, STOM, FMOD, PARP16, TESMIN, VWA8, UBE2Q1, UPF3B, EIF4EBP2, MARCHF8,
ABCF1, TPSAB1, TECPR2, PPP2R2B, CELF2, CD74, PSMD1, ANKS1B, BPTF, PHF21A, CFAP70, AP1G1

Gene set: BRD-K60337657
